Organism: Mus musculus
Source: Enrichr library RummaGEO DrugPerturbations 2025
Set type: genes differentially expressed after treatment with a drug or compound
Resource: https://rummageo.com/

Up-regulated or higher (576):
A1bg, A1cf, Aard, Abcb7, Abcd2, Abcd3, Abhd11, Abhd6, Acaa1a, Acaa2, Acadm, Acadvl, Acap1, Acbd5, Acer3, Ackr1, Aco1, Acsl1, Actr6, Acvr2b, Adam12, Adamts15, Adamts7, Adamtsl4, Adcy6,
Adgrg5, Adgrv1, Adh4, Afm, Aif1, Aifm1, Ak7, Akr1a1, Alad, Aldh3a1, Aldh6a1, Ankrd12, Ankrd29, Antkmt, Anxa4, Ap4m1, Apba2, Apeh, Araf, Arhgap35, Arhgap4, Arhgef26, Arl5b, Asap3, Asgr2,
Atad2, Atg14, Atp11c, Atp2c1, Atp5po, Atp6v0b, Atpaf2, Aup1, Aurkb, Avpr2, B3glct, Bag4, Bin1, Bmf, Bphl, Brip1, Bst2, Btbd1, Cabyr, Capn10, Carmil2, Cbx7, Ccdc141, Ccdc163, Ccdc190,
Ccdc91, Ccp110, Cct8, Cd160, Cd22, Cd74, Cd79a, Cd9, Cd96, Cdc42bpg, Cdk2, Cdkl2, Cebpa, Cenpl, Cep152, Cep43, Cep72, Cetn3, Cgrrf1, Chmp3, Chrna2, Chst3, Cib2, Clk3, Clta,
Cmip, Cnih4, Cnot7, Coa5, Col5a3, Coprs, Coq6, Coro1a, Cox6b2, Cpa3, Cpne3, Ctdsp1, Ctsf, Ctsw, Cuedc2, Cul7, Cutc, Cxcr4, Cxxc5, Cyb5b, Cpn1, Cyp27a1, Cyp2e1, Cyp46a1, Cyth2,
Dbi, Dbp, Dcaf6, Dclre1b, Dctpp1, Decr1, Dennd5b, Dhfr, Disp2, Dlec1, Dmac2, Dnah3, Dnaja4, Dnajb6, Dnajc22, Dnase1, Dohh, Dolpp1, Dpm3, Dpy19l3, Dpysl2, Drc8, Dscaml1, Dym, Ech1,
Eci1, Eci2, Eef1d, Eif2a, Eif2ak4, Eif3h, Eif3i, Eif3l, Eif4b, Elf2, Elovl2, Enpp1, Enpp3, Epb41l5, Ergic2, Ergic3, Etfa, Etfbkmt, F13b, Fabp1, Fads1, Fads2, Fam117a, Fam120a, Fam181b,
Fam98c, Far2, Fbxl15, Fbxl20, Fbxl8, Fbxo32, Fech, Fgfr2, Fgfrl1, Fis1, Fitm1, Fitm2, Flcn, Flii, Fmo4, Fn3k, Fnta, Foxo1, Foxo3, Foxo4, Frem1, Rufy3, Gab1, Gad2, Galk2,
Galm, Gamt, Gas1, Gas2l3, Gatb, Gcat, Gdi1, Ghrl, Gin1, Glod4, Glud1, Gnb2, Gne, Gnptg, Gpkow, Gpx1, Gramd1a, Grhl2, Gria2, Grid1, Gtf2ird2, Gtf3a, Gucd1, H2az2, Hacl2,
Hadh, Hadhb, Hao1, Hat1, Hc, Hcn4, Hdgf, Hgfac, Hmgcr, Hnrnpa3, Hook1, Hook2, Hpf1, Hsf2, Hsf4, Idh1, Idh3b, IFI27L2, Ift25, Il1rap, Il6ra, Immp2l, Impa2, Impg2, Inhbc,
Iqub, Itga10, Itm2b, Jtb, Kansl1l, Kcnh7, Rbp2, Mpp1, Klf16, Klhl21, Klkb1, Klrk1, Kptn, Lactb, Lcat, Lin9, Lipa, Lman2l, Lmbrd2, Lpar2, Lrfn2, Lrpap1, Lrr1, Lrrc3, Lrrc9,
Lrtm3, Lsr, Ltb, LTO1, Luc7l3, Lurap1l, Ly6e, Maco1, Macrod2, Maf1, Mafg, Malrd1, Man1a, Man1b1, Gck, Marchf8, Marveld3, Mcrip2, Med16, Med28, Micu2, Mmd, Mmut, Mospd2, Mospd3,
Mroh2a, Mrpl38, Mrpl49, Mrps28, Msantd2, Msh3, Mto1, Mtus1, Naa38, Naa60, Nadk2, Nampt, Naxe, Ncaph, Ncbp2as2, Nckap1, Ndc1, Ndufa1, Ndufb11, Ndufb5, Nfatc2ip, Nfib, Nfix, Nfkbia, Ngef,
Ngrn, Nhlrc2, Nln, Nop53, Npc2, Npepps, Npr2, Nr1d2, Nr2c2, Nt5dc2, Nudt2, Nup62, Nxnl2, Nxpe2, Nxt2, Oard1, Ogfod3, Ost4, Pabir2, Pabpn1, Paip2, Pak4, Pank3, Pank4, Paox,
Pcna, Pcnp, Pcsk4, Pcyt2, Pde6c, Pdik1l, Pdxp, Peli3, Pemt, Pepd, Pex11a, Pex6, Pfkl, Pgm2l1, Pgp, Phaf1, Phf1, Phpt1, Pianp, Plekhb1, Plekhf1, Plin5, Pllp, Poc1b, Pole3,
Ppara, Ppih, Ppm1g, Ppp2r2c, Ppp2r5d, Ppp5c, Prdx5, Prkd3, Proc, Proca1, Prodh2, Proser3, Prps1l1, Prpsap1, Prr16, Psmb6, Ptbp3, Ptdss1, Ptprd, Pycr3, Qpct, Rab43, Rabac1, Rabep1, Rabep2,
Rad51b, Radx, Ralgps2, Rap1a, Rasl11b, Rassf7, Rbbp4, Rbfa, Rbm25, Rbm38, Rbm44, Rbm47, Rbpms2, Rdh11, Rdm1, Rer1, Rexo5, Rfc3, Rgn, Rhobtb1, Ric3, Rilp, Ripk1, Rnaseh2b, Rnf13,
Rnf145, Rnf169, Rnf19b, Rnf227, Rnf25, Rpl22, Rplp0, Rps15, Rps20, Rps6ka1, Rtf1, S1pr1, Saa4, Scgb3a1, Sdf2, Sdha, Sema5b, Sephs1, SERHL2, Serinc1, Setd4, Sft2d1, Sgpp2, Shld2, Sin3b,
Skp1, Slc16a11, Slc17a2, Slc17a8, Slc25a23, Slc25a32, Slc25a46, Slc27a1, Slc35a2, Slc35a3, Sltm, Smarca2, Smim11, Snrnp48, Sntg2, Snx2, Sod1, Sod3, Sord, Spata3, Sprn, Sptbn2, Srsf4, Stag2, Stard3,
Stat2, Stk16, Stk35, Stk38l, Stmn1, Stx17, Sugct, Surf1, Suv39h1, Syt1, Tacr1, Taf8, Tapt1, Tbc1d22a, Tcp1, Tef, Tekt1, Terf1, Tff2, Tff3, Tfpi2, Tgfbrap1, Timm21, Timm50, Tk1,
Tmed1, Tmem134, Tmem135, Tmem185a, Tmem19, Tmem59, Tmem63b, Tmem81, Tmigd1, Tmprss4, Tmsb4x, Tmx1, Tnip2, Tomm22, Tomm70a, Top3a, Tppp, Traf4, Trak1, Trappc2l, Trappc6a, Treml2, Trh, Trim24, Tsc1,
Tsg101, Tspan12, Ttc39c, Ttpa, Tusc3, Txndc5, Ube2r2, Ubxn7, Unc13b, Upf3b, Uqcr11, Uqcrc1, Urod, Usf1, Usf2, Usp2, Vbp1, Vegfb, Vkorc1, Vps16, Vps35, Vps54, Vwa8, Wdr13, Wdr6,
Wdr91, Wdsub1, Wdtc1, Wee1, Xpnpep3, Xylb, Yaf2, Ybx1, Yif1b, Yod1, Yy1, Zbtb12, Zbtb24, Zbtb44, Zbtb45, Zc3h11a, Zdhhc16, Zfand6, Zfp277, Zfp354a, Zfp511, Zfp512b, ZNF189, ZNF7, ZNF791,
Znrf3

Down-regulated or lower (477):
Rab3gap2, Tectb, Prkca, Vps37d, Rad17, Hoxa5, Tmem161b, Pced1b, Galnt2, Nol3, Hmgn1, Eif2b4, Chpf, Khdrbs1, Dop1a, Rad23a, Thop1, Mtbp, Sesn2, Slc61a1, Mbnl2, Dennd10, Ranbp2, Nwd1, Leap2,
Ier5l, Rragd, Golga4, Znfx1, Acox2, Tsku, Pcdh12, Als2cl, Bmper, Sdr39u1, Nudt5, Tet2, Pcsk6, Ddx39b, Eapp, Necab1, Dhx34, Lratd2, Smarcad1, Abcc3, Snx9, Nt5m, Trim13, Tex12, St3gal1,
Bbx, Elac1, Mmp11, Lpin3, Ceacam19, Gmnn, Zdhhc5, Ppfibp2, Slco2a1, Megf8, Rnft1, Ubxn4, Srxn1, Arl14ep, Ccnd2, Cdkn2aip, Lif, Tgfbr2, Clock, Smpd3, Tap2, Klhdc10, Srp19, Stambpl1, Dph6,
Mdfic, Gnmt, Hfe, Tchp, ZNF35, Tbxa2r, Creb3l1, Slc26a6, Pphln1, Insig2, B4galnt1, Masp1, Tpd52, Bzw1, Dnajc5, Med7, Tra2b, Eprs1, Tyw2, Psen1, Exosc10, Fibin, Gen1, Zdhhc3, Slc33a2,
Acvr1b, Gabrq, Npnt, Nacad, Fndc5, Tpmt, Fus, Rps6ka3, Gcc2, Nid1, Sars1, Frk, Atp2a2, Morc4, Arsa, Zcchc4, Mlh3, Map3k6, Creb3l3, Pgap3, Sanbr, U2af1, Plod1, Hmgn2, Szt2,
Polr1h, Cadps2, Anapc4, Leprotl1, Egf, Eppk1, Zbtb32, Tor3a, Irak2, Ckap5, Ermp1, Tspan9, Kctd20, Inhbb, Mast4, Tmem62, Stxbp6, Atg7, Nudcd2, Tbl2, Cyp19a1, Prpf31, Slc39a13, Rbms2, Zfp746,
Slc6a8, Lrrc32, Blzf1, Cyb561d1, Hus1, Zmiz1, Glmn, Plp1, Sco2, Rnf40, Zbed3, Abitram, Urgcp, Ube2k, Ifih1, Trub2, Tuba1c, Virma, Tmem8b, Stt3b, Cstf2t, Pafah1b1, Usp38, Lmcd1, Mkrn2os,
Map2k4, Rnf149, Trp53i11, Capn2, Snupn, Ppm1f, Hccs, Gaa, Grn, Odc1, Etv3, Slc3a2, Slx9, Dnajc1, Lrrc8d, Api5, Mettl1, Mb21d2, Rarb, ZNF839, Dusp3, Zdhhc6, Tjp2, Lpp, Nsun3,
Ubald1, Suco, Dctn1, Tsn, Kif3b, Trak2, Tmem200b, Dpp9, Acer2, Helz2, Cd93, ZNF777, Cyp26b1, Atox1, Arrdc3, Crip2, Nalf2, Tmem63a, Siral2, Smarca4, Kcnh2, Meis2, Trmt6, Ttc39a, Sdsl,
Plpp1, Hgsnat, Harbi1, Arf4, Cdc34, Orm1, Drc4, Mtap, Nudt8, Ube3c, Tmem230, Dnase2b, Alg10, Mei4, Calm3, Armcx3, Entpd6, Hlcs, Trmt5, G6pc3, Nup42, Ggct, Mtmr6, Cd40lg, Nme4,
Qng1, Plekhh1, Eogt, Fez1, Ubr1, R3hdm1, Prkab1, Vapa, Slc20a2, Dmc1, Galnt7, Dus2, Eif2ak2, Gpatch2, Wdr44, Ergic1, Hps1, Spock3, Pdzd11, Nlrp12, Ric8a, Cltb, Pck2, Eif2b3, Smg9,
Celf2, Supt7l, Fndc3b, Farsb, Golga5, Ccdc51, Iqank1, Spata25, Slc35a4, Rexo2, Xbp1, Itga7, Morf4l2, Xpo4, Kyat1, Clic4, Mtmr2, Tbrg1, Fntb, Nt5e, Usp33, Rnf187, Fam3c, Zfp513, Atg10,
Riox2, Ext1, Eme2, Armcx5, Cdkn1a, Gorasp2, Sec24d, Rars1, Clip2, Cmtr1, Fat1, Wnt9b, Psd4, H6pd, Abcc4, Arpin, Plcb1, Plekha4, Zfp1, Lrfn3, Mn1, G3bp2, Tagln2, Myo19, Srsf3,
Sowahb, B3galt9, Unc45a, Rsad1, Ankrd13c, Isg20, Dlk2, Vangl1, Srsf1, Parp3, Zan, Rab6a, Atf5, Flt3l, Cox18, Lemd3, Ccdc66, Hmgxb4, Asns, Gabra3, Acoxl, Rnf7, Fgf10, Dnaja3, Anapc11,
Thnsl2, Slc20a1, Dhx58, Ddc, Tfb1m, Rarres1, Rmnd5b, Smo, Lgalsl, Tmbim1, Fosl1, Phospho1, Thbd, Antxr2, Arhgef2, Exoc2, Extl1, Txnrd1, Tsc22d1, Orc3, Trim2, Mpg, Tank, Ahcy, Zfp90,
Ppp1r12a, Tbl3, E2f3, Zcchc7, Slc52a2, Unk, Ralb, Xpo1, Mthfsd, Fbxo15, Comtd1, Nol6, Snapc1, Wdr25, Sfxn1, Cltc, Tmem87b, Adamts4, Rffl, Ptpn9, Prrc1, Iqcc, Gdf15, Vcpip1, Pxk,
Hyal4, Kazald1, Nlrx1, Nmi, Zkscan6, Clk2, Il1rn, Sema3f, Zscan29, Pla2g12a, Kcna6, Tsen2, Epn3, Atp6v0a1, Pars2, Cgref1, Tbrg4, Cog8, Ythdc2, Nck1, Mapk1ip1l, Klhl1, Fam98b, Vps36, Ppm1h,
Plaat1, Amt, Popdc1, Ptpru, Nrp2, Spns2, Slc68a1, Mks1, Lhx5, Qrich1, Cdr2l, Nudt4, Utp15, Hmox1, Smim8, Lad1, Ccdc122, Ankrd40, Bbs5, Eif4a1, Entpd5, Dapk3, Ercc3, Prkag2, Ncoa4,
Gpatch11, Septin11, Tm9sf4, Agk, Nek3, Lcn12, Mpzl3, Arid1a, Rad23b, B3gnt3, Ca14, Myo15a, Naa20, Arpp21, Gpcpd1, Ethe1, Mlkl, Actg1, Rhoj, Cdh4, Mrps18b, Son, Il4ra, Kctd9, Sack1h,
Id4, Laptm4b

Set: GSE129370 0 V 1 ETHANOL MOUSE
Study: GSE129370
